# SB-408124

Organism: Homo sapiens
Source: Enrichr library Proteomics Drug Atlas 2023
Set type: proteins whose abundance changes after treatment with a compound
Resource: https://www.nature.com/articles/s41587-022-01539-0

Up-regulated or higher (143):
- FBXO31 (F-box protein 31)
- SHLD2 (shieldin complex subunit 2)
- JUN (Jun proto-oncogene, AP-1 transcription factor subunit)
- ZNHIT6 (zinc finger HIT-type containing 6)
- MTR (5-methyltetrahydrofolate-homocysteine methyltransferase)
- LIME1 (Lck interacting transmembrane adaptor 1)
- DGKD (diacylglycerol kinase delta)
- MACF1 (microtubule actin crosslinking factor 1)
- NTSR1 (neurotensin receptor 1)
- FOSL1 (FOS like 1, AP-1 transcription factor subunit)
- DUSP6 (dual specificity phosphatase 6)
- RBAK (RB associated KRAB zinc finger)
- ZNF236 (zinc finger protein 236)
- TMX4 (thioredoxin related transmembrane protein 4)
- CDC42EP2 (CDC42 effector protein 2)
- DEPDC1 (DEP domain containing 1)
- BTG3 (BTG anti-proliferation factor 3)
- ZFHX4 (zinc finger homeobox 4)
- LAMC2 (laminin subunit gamma 2)
- SLC38A1 (solute carrier family 38 member 1)
- PPRC1 (PPARG related coactivator 1)
- PLIN2 (perilipin 2)
- RELB (RELB proto-oncogene, NF-kB subunit)
- TNFRSF12A (TNF receptor superfamily member 12A)
- TNFRSF10D (TNF receptor superfamily member 10d)
- RGN (regucalcin)
- SPAG17 (sperm associated antigen 17)
- MICAL2 (microtubule associated monooxygenase, calponin and LIM domain containing 2)
- PXN (paxillin)
- NRP1 (neuropilin 1)
- DUSP4 (dual specificity phosphatase 4)
- DGKH (diacylglycerol kinase eta)
- ZNF77 (zinc finger protein 77)
- HSPA8 (heat shock protein family A (Hsp70) member 8)
- BRF2 (BRF2 general transcription factor IIIB subunit)
- EYS (EGF-like photoreceptor maintenance factor)
- F3 (coagulation factor III, tissue factor)
- PPP1R35 (protein phosphatase 1 regulatory subunit 35)
- BCAR3 (BCAR3 adaptor protein, NSP family member)
- CLASRP (CLK4 associating serine/arginine rich protein)
- TP53 (tumor protein p53)
- TRIB1 (tribbles pseudokinase 1)
- RASSF1 (Ras association domain family member 1)
- ZNF460 (zinc finger protein 460)
- SLC7A1 (solute carrier family 7 member 1)
- CDCA3 (cell division cycle associated 3)
- SLC7A2 (solute carrier family 7 member 2)
- SESN1 (sestrin 1)
- TNFAIP1 (TNF alpha induced protein 1)
- SLC7A5 (solute carrier family 7 member 5)
- PCLO (piccolo presynaptic cytomatrix protein)
- SATB2 (SATB homeobox 2)
- CCNB1 (cyclin B1)
- CUEDC2 (CUE domain containing 2)
- IFRD2 (interferon related developmental regulator 2)
- KLF4 (KLF transcription factor 4)
- TBC1D32 (TBC1 domain family member 32)
- ALG3 (ALG3 alpha-1,3- mannosyltransferase)
- MLPH (melanophilin)
- ZNF775 (zinc finger protein 775)
- NOLC1 (nucleolar and coiled-body phosphoprotein 1)
- POLR3K (RNA polymerase III subunit K)
- ZBTB7B (zinc finger and BTB domain containing 7B)
- ADCY6 (adenylate cyclase 6)
- TNS4 (tensin 4)
- DKK1 (dickkopf Wnt signaling pathway inhibitor 1)
- CCM2 (CCM2 scaffold protein)
- AEN (apoptosis enhancing nuclease)
- MSH5 (mutS homolog 5)
- MTHFD2 (methylenetetrahydrofolate dehydrogenase (NADP+ dependent) 2, methenyltetrahydrofolate cyclohydrolase)
- SMTN (smoothelin)
- ASB1 (ankyrin repeat and SOCS box containing 1)
- AMOTL2 (angiomotin like 2)
- TROAP (trophinin associated protein)
- NT5E (5'-nucleotidase ecto)
- AZGP1 (alpha-2-glycoprotein 1, zinc-binding)
- PIP5K1A (phosphatidylinositol-4-phosphate 5-kinase type 1 alpha)
- ZNF197 (zinc finger protein 197)
- SERF2 (small EDRK-rich factor 2)
- ZNF296 (zinc finger protein 296)
- UPP1 (uridine phosphorylase 1)
- UBE2S (ubiquitin conjugating enzyme E2 S)
- DEPDC7 (DEP domain containing 7)
- CDC6 (cell division cycle 6)
- ABHD5 (abhydrolase domain containing 5, lysophosphatidic acid acyltransferase)
- POLH (DNA polymerase eta)
- SOCS2 (suppressor of cytokine signaling 2)
- AHR (aryl hydrocarbon receptor)
- SAPCD2 (suppressor APC domain containing 2)
- NET1 (neuroepithelial cell transforming 1)
- SAMD4A (sterile alpha motif domain containing 4A)
- ZXDB (zinc finger X-linked duplicated B)
- AMD1 (adenosylmethionine decarboxylase 1)
- NAV3 (neuron navigator 3)
- PRELID1 (PRELI domain containing 1)
- YAE1 (YAE1 maturation factor of ABCE1)
- COL2A1 (collagen type II alpha 1 chain)
- TFAP4 (transcription factor AP-4)
- DUSP7 (dual specificity phosphatase 7)
- TPX2 (TPX2 microtubule nucleation factor)
- COL1A1 (collagen type I alpha 1 chain)
- TRIM7 (tripartite motif containing 7)
- SERPINB8 (serpin family B member 8)
- METTL8 (methyltransferase 8, tRNA N3-cytidine)
- CDC25A (cell division cycle 25A)
- RPL36A (ribosomal protein L36a)
- ABHD2 (abhydrolase domain containing 2, acylglycerol lipase)
- SBNO2 (strawberry notch homolog 2)
- SUV39H1 (SUV39H1 histone lysine methyltransferase)
- VGF (VGF nerve growth factor inducible)
- ACTB (actin beta)
- GAS6 (growth arrest specific 6)
- CYP24A1 (cytochrome P450 family 24 subfamily A member 1)
- EFNB2 (ephrin B2)
- CCND1 (cyclin D1)
- ZFP36L1 (ZFP36 like 1 zinc finger CCCH-type)
- CDC20 (cell division cycle 20)
- ASPM (assembly factor for spindle microtubules)
- PFN2 (profilin 2)
- ARL16 (ARF like GTPase 16)
- PRELID3B (PRELI domain containing 3B)
- COX7A2L (cytochrome c oxidase subunit 7A2 like)
- CPA4 (carboxypeptidase A4)
- MARVELD2 (MARVEL domain containing 2)
- SLC71A2 (solute carrier family 71 member 2)
- MEST (mesoderm specific transcript)
- BHLHA15 (basic helix-loop-helix family member a15)
- LAGE3 (L antigen family member 3)
- TRIB3 (tribbles pseudokinase 3)
- ZFAND2A (zinc finger AN1-type containing 2A)
- GLS (glutaminase)
- KMT2C (lysine methyltransferase 2C)
- MYO18B (myosin XVIIIB)
- CFAP97 (cilia and flagella associated protein 97)
- DNAH14 (dynein axonemal heavy chain 14)
- PLAUR (plasminogen activator, urokinase receptor)
- SPRY4 (sprouty RTK signaling antagonist 4)
- UQCR10 (ubiquinol-cytochrome c reductase, complex III subunit X)
- ASB3 (ankyrin repeat and SOCS box containing 3)
- MMADHC (metabolism of cobalamin associated D)
- DUSP5 (dual specificity phosphatase 5)
- ANO1 (anoctamin 1)
- KLHL23 (kelch like family member 23)

Down-regulated or lower (145):
- AASDH (aminoadipate-semialdehyde dehydrogenase)
- ADGRF1 (adhesion G protein-coupled receptor F1)
- AGAP2 (ArfGAP with GTPase domain, ankyrin repeat and PH domain 2)
- AKR1C2 (aldo-keto reductase family 1 member C2)
- ALDH1A3 (aldehyde dehydrogenase 1 family member A3)
- ALPK3 (alpha kinase 3)
- ART5 (ADP-ribosyltransferase 5)
- ATP5PF (ATP synthase peripheral stalk subunit F6)
- ATP9A (ATPase phospholipid transporting 9A)
- ATXN7L2 (ataxin 7 like 2)
- B2M (beta-2-microglobulin)
- BCAM (basal cell adhesion molecule (Lutheran blood group))
- BDH2 (3-hydroxybutyrate dehydrogenase 2)
- BMPR2 (bone morphogenetic protein receptor type 2)
- BTBD10 (BTB domain containing 10)
- CALD1 (caldesmon 1)
- CBR3 (carbonyl reductase 3)
- CDH1 (cadherin 1)
- CDK6 (cyclin dependent kinase 6)
- CLDN3 (claudin 3)
- CLIC3 (CLIC family member 3)
- CLIP2 (CAP-Gly domain containing linker protein 2)
- CLSTN3 (calsyntenin 3)
- COBL (cordon-bleu WH2 repeat protein)
- COQ9 (coenzyme Q9)
- CPOX (coproporphyrinogen oxidase)
- CRCP (CGRP receptor component)
- CRIP2 (cysteine rich protein 2)
- CRLF1 (cytokine receptor like factor 1)
- CUTA (cutA divalent cation tolerance homolog)
- CYP1A1 (cytochrome P450 family 1 subfamily A member 1)
- CYP2U1 (cytochrome P450 family 2 subfamily U member 1)
- DENND5A (DENN domain containing 5A)
- DHRS3 (dehydrogenase/reductase 3)
- DNAH5 (dynein axonemal heavy chain 5)
- E2F1 (E2F transcription factor 1)
- E2F8 (E2F transcription factor 8)
- ELF3 (E74 like ETS transcription factor 3)
- ENTPD4 (ectonucleoside triphosphate diphosphohydrolase 4)
- EPB41L1 (erythrocyte membrane protein band 4.1 like 1)
- EPN3 (epsin 3)
- ESYT2 (extended synaptotagmin 2)
- EVPL (envoplakin)
- F13A1 (coagulation factor XIII A chain)
- F2R (coagulation factor II thrombin receptor)
- FAM135B (family with sequence similarity 135 member B)
- FDFT1 (farnesyl-diphosphate farnesyltransferase 1)
- FGFBP1 (fibroblast growth factor binding protein 1)
- FTH1 (ferritin heavy chain 1)
- FTL (ferritin light chain)
- GALNT11 (polypeptide N-acetylgalactosaminyltransferase 11)
- GALNT14 (polypeptide N-acetylgalactosaminyltransferase 14)
- GALNT3 (polypeptide N-acetylgalactosaminyltransferase 3)
- GDF15 (growth differentiation factor 15)
- GPRC5C (G protein-coupled receptor class C group 5 member C)
- HECW2 (HECT, C2 and WW domain containing E3 ubiquitin protein ligase 2)
- HIVEP3 (HIVEP zinc finger 3)
- HMCN1 (hemicentin 1)
- HMOX1 (heme oxygenase 1)
- HPCAL1 (hippocalcin like 1)
- IFI30 (IFI30 lysosomal thiol reductase)
- IFIT1 (interferon induced protein with tetratricopeptide repeats 1)
- IFIT3 (interferon induced protein with tetratricopeptide repeats 3)
- INAVA (innate immunity activator)
- ITGA7 (integrin subunit alpha 7)
- KCTD17 (potassium channel tetramerization domain containing 17)
- LMLN (leishmanolysin like peptidase)
- LMO4 (LIM domain only 4)
- LMTK2 (lemur tail kinase 2)
- LRP1 (LDL receptor related protein 1)
- LRRC58 (leucine rich repeat containing 58)
- LTBP4 (latent transforming growth factor beta binding protein 4)
- MAP3K12 (mitogen-activated protein kinase kinase kinase 12)
- MCOLN2 (mucolipin TRP cation channel 2)
- MDK (midkine)
- MDP1 (magnesium dependent phosphatase 1)
- MSANTD4 (Myb/SANT DNA binding domain containing 4 with coiled-coils)
- MT1F (metallothionein 1F)
- MYO15B (myosin XVB)
- NDUFAB1 (NADH:ubiquinone oxidoreductase subunit AB1)
- NOTCH3 (notch receptor 3)
- NR3C1 (nuclear receptor subfamily 3 group C member 1)
- NUCB1 (nucleobindin 1)
- PBXIP1 (PBX homeobox interacting protein 1)
- PDCD4 (programmed cell death 4)
- PDE5A (phosphodiesterase 5A)
- PDGFC (platelet derived growth factor C)
- PHLDB3 (pleckstrin homology like domain family B member 3)
- PLCD1 (phospholipase C delta 1)
- PLEKHG1 (pleckstrin homology and RhoGEF domain containing G1)
- PLOD2 (procollagen-lysine,2-oxoglutarate 5-dioxygenase 2)
- POFUT3 (protein O-fucosyltransferase 3)
- PPCDC (phosphopantothenoylcysteine decarboxylase)
- PPL (periplakin)
- PPTC7 (protein phosphatase targeting COQ7)
- PROS1 (protein S)
- PWWP3B (PWWP domain containing 3B)
- RASSF3 (Ras association domain family member 3)
- RCOR1 (REST corepressor 1)
- REX1BD (required for excision 1-B domain containing)
- RUSC2 (RUN and SH3 domain containing 2)
- S100A2 (S100 calcium binding protein A2)
- SAMD12 (sterile alpha motif domain containing 12)
- SAMTOR (S-adenosylmethionine sensor upstream of mTORC1)
- SARDH (sarcosine dehydrogenase)
- SAT2 (spermidine/spermine N1-acetyltransferase family member 2)
- SEMA4F (ssemaphorin 4F)
- SIGIRR (single Ig and TIR domain containing)
- SLC22A23 (solute carrier family 22 member 23)
- SLC67A1 (solute carrier family 67 member 1)
- SMARCC2 (SWI/SNF related BAF chromatin remodeling complex subunit C2)
- SNTA1 (syntrophin alpha 1)
- SORBS1 (sorbin and SH3 domain containing 1)
- SP140 (SP140 nuclear body protein)
- SRCIN1 (SRC kinase signaling inhibitor 1)
- ST6GALNAC4 (ST6 N-acetylgalactosaminide alpha-2,6-sialyltransferase 4)
- SYN1 (synapsin I)
- TANGO2 (transport and golgi organization 2 homolog)
- TCEA2 (transcription elongation factor A2)
- TEN1 (TEN1 subunit of CST complex)
- TESC (tescalcin)
- TFPI (tissue factor pathway inhibitor)
- TJP3 (tight junction protein 3)
- TMCO4 (transmembrane and coiled-coil domains 4)
- TOB1 (transducer of ERBB2, 1)
- TRIM2 (tripartite motif containing 2)
- TRIM39 (tripartite motif containing 39)
- TRPM4 (transient receptor potential cation channel subfamily M member 4)
- TSC22D4 (TSC22 domain family member 4)
- TSPAN15 (tetraspanin 15)
- TTC9 (tetratricopeptide repeat domain 9)
- UNC93B1 (unc-93B1 regulator of TLR signaling)
- VPS37C (VPS37C subunit of ESCRT-I)
- WWC2 (WW and C2 domain containing 2)
- ZBED2 (zinc finger BED-type containing 2)
- ZBTB45 (zinc finger and BTB domain containing 45)
- ZDHHC23 (zDHHC palmitoyltransferase 23)
- ZER1 (zyg-11 related cell cycle regulator)
- ZNF175 (zinc finger protein 175)
- ZNF337 (zinc finger protein 337)
- ZNF440 (zinc finger protein 440)
- ZNF524 (zinc finger protein 524)
- ZNF672 (zinc finger protein 672)
- ZNF776 (zinc finger protein 776)
- ZNF91 (zinc finger protein 91)
